Set: FGFR1.FGFR2.FGFR3.FGFR4.KDR LJP002 MDAMB231 24H:BRD-K42728290-001-02-6:10
Species: Homo sapiens
Database: KEA3, L1000FWD kinase drug targets library
Content: genes that change under drugs that target the kinase (L1000)

Genes (442):
ACTG2, PTPRZ1, ADA2, HSPB8, CALML5, CD55, SIX2, DMTF1, ZNF185, SPOCK1, ETNPPL, PLN, F12, ACKR3, STK39, TSPAN8, BICD2, CLIC4, TMT1A, IGFBP2, ZNF331, H3C10, INHBA, PLEKHB1, FABP7,
HOXC6, CAMK2N1, CHN1, KMT5B, BSG, CYP1B1, CDH19, PGF, HLA-DQA1, EPHB3, MYOZ2, TAGLN, BACH2, PDLIM2, ATP5PD, RBM4, CA2, SIK1, TUBB2B, PRSS3, H2BC5, CXCL1, SAMSN1, THBS1, RCN1,
DEGS1, LAMA4, PDLIM5, MFAP5, POLD4, CHRDL1, G0S2, NRCAM, ZKSCAN1, ASPN, MIA, SUV39H1, ACSL3, CDC42, IL13RA1, CXCL14, FOSL2, CITED1, P2RX5, DST, CTSW, BAG3, PSIP1, DLGAP5, ADH1C,
FABP4, ALOX15B, ISG20, PRKCH, CCL8, GALNT3, GGA3, SLC2A1, RALGDS, IFT74, CSGALNACT1, SLC7A11, RHBDF2, CLDN10, PLA2G2A, CSRP3, ENO1, CHKA, NEB, RPL28, FBXO11, GTF2H3, SPINK5, HOXC10, SAT1,
UGCG, BCHE, TNFRSF11B, AMD1, SEMA4C, FGF13, GOLGA8B, HTRA1, ANK3, GPM6B, SRGN, MARCHF8, GTPBP8, STOML2, DBI, RARRES2, NETO2, ZNF586, DUSP3, AKR1C3, TMEM45A, GJA1, ALOX5AP, PDIA3, CDC42EP4,
TKTL1, AGR2, GNLY, KHDRBS3, GAL, TMEM131L, AKR7A2, TMEM123, MT1X, DHRS9, SERPINF1, PFKFB3, NXN, STAT4, KRT19, KLK5, KMO, CEACAM6, KLF9, ACTA1, CEMIP, TCF7L2, TLR4, GAS1, EIF5A,
SLC35D1, BTG1, NFIB, EFHD1, CEACAM5, NRIP1, PLS3, SORBS2, TGFA, PEX11A, TRIB2, FMO5, FLG, PLAGL1, TNC, C1R, SFRP1, ROPN1B, CKAP4, ADI1, MINDY1, EVI2A, WIPI1, PAICS, CXCL13,
PTPRN2, LTF, PTPN4, TBC1D9, MSMO1, TAL1, KRT6B, C5AR1, UGT2B28, CP, SLN, S100A9, HMGCS2, EYA1, AKR7A3, DBN1, AZGP1, SERPINA5, NR2F2, TCL1A, CDS1, IGL, CALM1, OLFM4, TTN,
NAT1, REEP5, HNRNPAB, SOX10, SLIT2, CCNB1IP1, GSTA4, LY75, STOM, RUFY3, KRT8, GABRP, MAPK13, ZBTB38, TM7SF2, TLCD3A, USP6, TUBB2A, RFTN1, LYPLA1, CALB1, DSG1, P2RY14, TRAF3IP2, GAS2L1,
APOLD1, RRAS2, KLF11, SORBS1, S100A14, SERPIND1, KRT13, DNAAF5, OLFM1, FMOD, DYNLT3, GOLGA4, ATP2B1, PRR7, GNB5, NET1, PCBP2, BAZ1A, PTGER4, TGFBI, RHOB, CXCR4, RCAN1, TOX3, DTL,
BST2, CCL5, NPRL2, APOD, MYL2, ACAA1, CRYBG1, IPO7, DOCK9, ELF3, ZNF91, KDELR2, BZW1, CSRP1, FRZB, SMTN, TNFSF10, IL6ST, IGKC, COL5A1, BPHL, CRABP2, HACD2, VCP, SLC35A3,
TUFT1, KRT2, MYH11, GABARAPL1, NHERF1, TRIM2, FAP, CBR3, PRKCI, VPREB3, PODXL, TRIM14, CFH, COL3A1, RGS2, TM2D3, SCGB2A2, MID1, NRIP3, WAPL, SOBP, FASN, NR4A2, SUMO2, ARHGAP17,
NRN1, CKM, WSB2, CILP, SOX11, AXIN1, NBL1, DCN, SEPTIN6, H1-2, H2AC6, GSE1, MRPS7, HEG1, CDR2L, KLHL41, EIF4B, NDUFV1, LAMA5, MYL1, CD24, CA12, H3-3B, COL11A1, DCAF10,
XIST, S100P, DPP4, ITM2A, RB1, PEG3, LLGL2, TREM1, KRT1, NUPR1, ELANE, CHMP5, GSN, SHB, PRTN3, NPY, VAMP1, SLPI, C4BPA, JCAD, FOLR1, TNNC1, LORICRIN, UCHL1, HSD17B6,
LPP, GOLGA8A, RETREG1, NIBAN1, EDN3, STS, IGSF3, EIF5, IGFBP5, ITFG1, SYNGR2, KLK3, JPT1, RYR1, CLDN5, CDKN1B, MGP, SERPINB9, ITGB1BP1, FAM107A, CCNB1, SYBU, SMAD3, SLC4A4, FOXF1,
SLC14A1, AGA, PLEKHF2, RRP12, CPB1, SNAPC1, AEBP1, SPARCL1, PAPSS2, DPT, CLU, PCOLCE, PLAAT3, GOLM1, SSX2IP, PIEZO1, PBX1, FHL1, PPBP, S100B, FDXR, LEF1, CXCL5, MT1E, TYRP1,
GPNMB, WWTR1, ZNF264, CHEK1, LPIN2, CAVIN2, MYBPC1, SCGB1D2, RXYLT1, CRYM, GNG12, CLEC7A, LOX, SERTAD3, GPX2, MYBL1, ACSL1, SERPINE2, RNASE6, XK, KRAS, FAM162A, AKAP12, GRB2, ITGA6,
ALDH1A3, KDM3A, ID1, KRT10, NUP85, IRS1, KRT18, MMP11, ZG16, FABP5, TMEM87A, LRRFIP1, CCNE2, A2M, MYH10, CD59, IDS
